Organism: Homo sapiens
Source: Harmonizome dataset CMAP Signatures of Differentially Expressed Genes for Small Molecules
Set type: small molecule perturbation
Association: gene-small molecule associations by differential expression of gene following small molecule perturbation
Measurement: gene expression by microarray

Increased expression (100):
- CNTNAP2 (contactin associated protein 2)
- HNRNPA3P1 (heterogeneous nuclear ribonucleoprotein A3 pseudogene 1)
- NCKIPSD (NCK interacting protein with SH3 domain)
- BIN1 (bridging integrator 1)
- BTN3A1 (butyrophilin subfamily 3 member A1)
- PLAC1 (placenta associated 1)
- SCAMP1 (secretory carrier membrane protein 1)
- PAX9 (paired box 9)
- SLC38A7 (solute carrier family 38 member 7)
- HLF (HLF transcription factor, PAR bZIP family member)
- MBD3 (methyl-CpG binding domain protein 3)
- ZC3H7B (zinc finger CCCH-type containing 7B)
- PPP3R1 (protein phosphatase 3 regulatory subunit B, alpha)
- SH3TC2 (SH3 domain and tetratricopeptide repeats 2)
- SOX13 (SRY-box transcription factor 13)
- CST6 (cystatin E/M)
- MAP3K12 (mitogen-activated protein kinase kinase kinase 12)
- BCL6 (BCL6 transcription repressor)
- FKBP8 (FKBP prolyl isomerase 8)
- ZNF79 (zinc finger protein 79)
- GIT2 (GIT ArfGAP 2)
- SGCD (sarcoglycan delta)
- ZNF358 (zinc finger protein 358)
- MBTD1 (mbt domain containing 1)
- AP1M2 (adaptor related protein complex 1 subunit mu 2)
- NEDD4 (NEDD4 E3 ubiquitin protein ligase)
- NPTXR (neuronal pentraxin receptor)
- CWF19L1 (CWF19 like cell cycle control factor 1)
- PHTF2 (putative homeodomain transcription factor 2)
- ABCA3 (ATP binding cassette subfamily A member 3)
- ZNF609 (zinc finger protein 609)
- ZNF749 (zinc finger protein 749)
- RREB1 (ras responsive element binding protein 1)
- EFEMP1 (EGF-like fibulin extracellular matrix protein 1)
- TNC (tenascin C)
- TM4SF5 (transmembrane 4 L six family member 5)
- UCHL5 (ubiquitin C-terminal hydrolase L5)
- SMG7 (SMG7 nonsense mediated mRNA decay factor)
- PVT1 (Pvt1 oncogene)
- AVL9 (AVL9 cell migration associated)
- CSPP1 (centrosome and spindle pole associated protein 1)
- IRF6 (interferon regulatory factor 6)
- PGAP1 (post-GPI attachment to proteins inositol deacylase 1)
- TNFAIP2 (TNF alpha induced protein 2)
- ARRB2 (arrestin beta 2)
- HOMER2 (homer scaffold protein 2)
- ZFP36L1 (ZFP36 like 1 zinc finger CCCH-type)
- IGFBP5 (insulin like growth factor binding protein 5)
- TMEM242 (transmembrane protein 242)
- ZNF200 (zinc finger protein 200)
- ABCA2 (ATP binding cassette subfamily A member 2)
- LOC644450
- GPR107 (G protein-coupled receptor 107)
- ARHGAP28 (Rho GTPase activating protein 28)
- PTPN18 (protein tyrosine phosphatase non-receptor type 18)
- ING1 (inhibitor of growth family member 1)
- USP19 (ubiquitin specific peptidase 19)
- LIG4 (DNA ligase 4)
- PBXIP1 (PBX homeobox interacting protein 1)
- KIF5C (kinesin family member 5C)
- IL24 (interleukin 24)
- BCL11A (BCL11 transcription factor A)
- IPO8 (importin 8)
- TNFRSF25 (TNF receptor superfamily member 25)
- MIIP (migration and invasion inhibitory protein)
- COL3A1 (collagen type III alpha 1 chain)
- SLC46A3 (solute carrier family 46 member 3)
- UBXN1 (UBX domain protein 1)
- BRD4 (bromodomain containing 4)
- EGF (epidermal growth factor)
- OR7E47P (olfactory receptor family 7 subfamily E member 47 pseudogene)
- HPS4 (HPS4 biogenesis of lysosomal organelles complex 3 subunit 2)
- VPS33A (VPS33A core subunit of CORVET and HOPS complexes)
- FXR2 (FMR1 autosomal homolog 2)
- PRRG2 (proline rich and Gla domain 2)
- ZNF224 (zinc finger protein 224)
- PRKAR1B (protein kinase cAMP-dependent type I regulatory subunit beta)
- GLG1 (golgi glycoprotein 1)
- FA2H (fatty acid 2-hydroxylase)
- TRIM14 (tripartite motif containing 14)
- RGS10 (regulator of G protein signaling 10)
- ZNF274 (zinc finger protein 274)
- KDM7A (lysine demethylase 7A)
- ADCY6 (adenylate cyclase 6)
- POLM (DNA polymerase mu)
- FGF13 (fibroblast growth factor 13)
- GPD1 (glycerol-3-phosphate dehydrogenase 1)
- KIFC1 (kinesin family member C1)
- ZNF500 (zinc finger protein 500)
- XRCC4 (X-ray repair cross complementing 4)
- GGA2 (golgi associated, gamma adaptin ear containing, ARF binding protein 2)
- PLEKHO1 (pleckstrin homology domain containing O1)
- SLC7A8 (solute carrier family 7 member 8)
- SMARCD3 (SWI/SNF related BAF chromatin remodeling complex subunit D3)
- CCDC85C (coiled-coil domain containing 85C)
- PER1 (period circadian regulator 1)
- SNAPC5 (small nuclear RNA activating complex polypeptide 5)
- ACTR3B (actin related protein 3B)
- PDK3 (pyruvate dehydrogenase kinase 3)
- ZNF408 (zinc finger protein 408)

Decreased expression (100):
AEN, AGPAT3, AKIP1, ANKRD13C-DT, APLP1, ARHGEF10L, ATP8B2, AZI2, BAHD1, BIK, CADPS2, CCNO, CCNT1, CEP170B, CEP72, CHST11, CIRSR, CLDN15, CLDN3, CTSF, CUL9, DBF4B, DSE, DSPP, DYNC2I1,
DYRK3, EAF2, EPHA4, ERCC2, FAM169A, FAM86C1P, FICD, GNA13, GPATCH1, GRPR, GTF3C5, GUF1, H3C8, HLX, HOXC10, HPS6, HPSE, INF2, KATNIP, KBTBD4, KLK5, KRI1, LMBR1L, LYL1, LYPLA2P1,
MAP3K2, MAP3K20, MAP4K2, MBL1P, MED15, MN1, MPP3, MST1R, MUC3B, MVP, NAG18, NMB, NUBP2, OSBP2, OSMR, P2RX5, PIGL, PLCB3, PRICKLE3, RAB3IL1, RNF25, SECTM1, SH2D4A, SLC12A8, SLC2A6,
SLC50A1, SLC9A1, SMU1, SNX24, STEEP1, SUGCT, TBC1D12, TEDC2, TESK1, TGFBRAP1, TIMP2, TMEM183A, TOLLIP, TPRA1, TRPM2, TTBK2, USP27X, USP32, VWA1, XAB2, ZFYVE16, ZNF177, ZNF227, ZNF273, ZNF862

Set: laudanosine-7270
